BF-55-JR43_1uM
Homo sapiens, Harmonizome dataset NIBR DRUG-seq U2OS MoA Box Gene Expression Profiles

Dose=1uM, (3R)-1-[[3-[[(1S)-1-(4-chloro-3-methylphenyl)-2,2,2-trifluoroethyl]amino]-2,6-dimethylphenyl]methyl]pyrrolidine-3-carboxylic acid, S1PR1 antagonist targeting S1PR1 (Novartis, 53340800)

Link: https://pubchem.ncbi.nlm.nih.gov/compound/53340800
Set type: drug perturbation
Association: gene-drug perturbation associations by differential expression of gene following drug perturbation
Measurement: gene expression by RNA-seq

Increased expression (13):
FAU, COX6B1, RPS14, RPL19, NDUFA9, RPLP2, GAPDH, MLF2, MT1E, IRGM, PSMB6, UBC, BLVRB

Decreased expression (5):
ITM2C, PHGDH, STRN4, ATP6V0C, MESD
